Organism: Rattus norvegicus
Source: Enrichr library DrugMatrix
Set type: genes differentially expressed in rat or human cells and tissues after a compound
Resource: https://ntp.niehs.nih.gov/drugmatrix/

Up-regulated or higher (302):
Abat Abcc2 Abhd8 Abi1 Acad8 Acadvl Acox1 Adh4 Adi1 Auh Ahcy Ak3 Akr1a1 Akr1d1 Akr7a3 Akt2 Alad Alas1 Alb Aldh3a2 Amfr Ang Ankrd46 Anpep Aox1
Apoa2 Apoe Araf Arf5 As3mt Asgr1 Asgr2 Asic3 Tat Atp5f1d Atp5mc1 Atp5mc2 Atp5mf Bax Bcap31 Bri3 Bsg Btg2 C1qb C4bpa C5h1orf210 Ccng1 Ccs Cdkn1a Cdv3l1
Cebpa Cfl1 Chmp5 Chpt1 Churc1 Cisd3 Cldn3 Cltc Cmbl Cnn3 Comt Copa Copb2 Cops6 Cops9 Coq3 Cox5a Cox7a2l Cpn1 Cr1l Creld2 Crym Csad Cth Ctsc
Cyb5a Cycs Cyp1a2 Cyp2c6 Cyp2e1 Cyp3a23-3a1 Cyp4f6 Cyp51 Cyp8b1 Dazap1 Dhrs3 Dnajc3 Dstn Eef2 Eif3h Emc3 Enc1 Enpp2 Ephx1 Etfb Exosc4 Fam162a Fdft1 Fetub Fgb
Fh Fmo1 Fmo3 Fth1 Furin Gabarap Gamt Gars1 Gch1 Gchfr Gclm Gdf15 Ghdc Gjb1 Glrx3 Gsr Gsta2 Gstm1 Gsta3 Gstt1 Gstt3 Gys2 Hadhb Hao2 Herpud1 Hibadh
Higd2a Hmgcr Hmgcs1 Hnrnpk Hpn Hprt1 Hrg Hsd17b12 Hsd17b2 HSD3B Hsd3b7 Hspa5 Hspa8 Hspe1 Hypk Icam1 Ifrd1 Igfbp3 Il6r Ivns1abp Jade1 Junb Katnbl1 Khk Klf15
Klf9 Lamp1 Lcat LOC302085 LOC679725 Lrp11 Ltap1 Lurap1l Lyplal1 Mag Masp2 Mbl1 Mcee Mfsd2a Mgat4b Mgmt Mgst1 Mif Minpp1 Mpst Mrpl18 Mrps5 Mtarc2 Mtss1 Mxd4
Myh9 Ndufa3 Ndufa5 Ndufb10 Ndufb7 Ndufs2 Ndufs7 Nedd4 Nedd4l Nfe2l2 Nherf1 Nipsnap3a Nme1 Nop53 Npm1 Nr0b2 Nr1h3 Nr1i2 Orm1 Os9 Osbpl9 P4hb Pabir1 Pacc1 Park7
Pbld1 Pck1 Pcyt2 Pdia3 Pdk2 Pfkfb1 Pgap6 Pgls Pgm1 Pgrmc1 Phlda3 Pigr Pkdcc Plaat3 Plg Pold4 Polr2i Pon2 Ppm1a Prdx1 Prdx2 Prelid1 Prph Psmb7 Psme1
Ptgr1 Rack1 Rdh16 Reep6 Retreg1 RGD1561181 RGD1564906 RGD1565889 Rnasek Rnf139 Rpl10 Rpl23 Rpl29 Rpl39 Rpl6 Rps10 Rps11 Rps15 Rps19 Rps6 Rpsa Sdc2 Sdcbp Sds Selenbp1
Sephs1 Serpina3n Serpini2 Shmt2 Skap2 Slc10a1 Slc22a1 Slc22a18 Slc25a10 Slc25a3 Slc27a2 Slc2a2 Slc37a4 Slc38a3 Slc38a4 Slc39a4 Smad5 Sod1 Sorbs1 Spcs3 Stard10 Stat3 Sulf2 Tbca Tcea3
Timm13 Tln2 Tm4sf4 Tm9sf2 Tmem150a Tmem205 Tmem9b Tnfrsf9 Tpt1 Tsku Ubqln1 Ugdh Ugp2 UGT1A6 Ugt2b15 Uqcrh Usp2 Vamp4 Vim Vmp1 Vtn Wbp1l Xylb Ybx1 Zfp354a
Zfp36

Down-regulated or lower (298):
LOC100125365, Lrp1, C17h6orf62-ps1, Phb2, Pcca, C13h1orf115, Rpl12, Tsc22d1, Lipc, Tmem256, Ccdc126, Sub1, RT1-Da, Cd302, Dlc1, Inhbe, Tmem97, Cul3, Eif4g2, Prodh1, Cyp2c22, Cnot8, Selenop, Adtrp, Nap1l4,
Nlgn2, Zfp36l1, Cp, Nek7, Ttc1, Txn1, Psmc1, Ethe1, Fasn, Mrpl9, Rbpms2, St3gal6, Cyp7a1, Fkbp11, Psma6, Map4k3, Nsdhl, Pmvk, Vkorc1, Cdh17, Pxmp2, Ppp1r3c, Bmal1, Psph, Mogs,
Kctd6, Sigmar1, Pgk1, Popdc2, Snrnp25, Rnase4, Rbp1, Zfand6, Slc6a13, Agpat2, Serpina10, Apoa1, Cox14, Fam98a, Rpl10a, Adipor2, Apoa5, Rpl32, Rpp14, Iah1, Creg1, Yrdc, Itih3, Secisbp2l, Vegfa,
Pnrc1, Marchf6, Mrps31, Scp2, Degs1, Ttc13, Prodh2, Lage3, Hsd17b6, Ldhal1, Tram1, Apcs, Tmem147, Notch2, Urah, Nipsnap1, Nupr1, Usp3, Gckr, Slco1a1, Cisd1, Scn4a, Ccl6, Rab5if, Nnt,
Depp1, Tubb4b, Stac3, Fmo5, Pttg1ip, Rps8, Ehhadh, Otc, Mgat3, G6pc1, Helz2, Mrpl28, Cdo1, Haao, Aspg, Adamts1, Smim14, Ap2m1, C4bpb, Serping1, Cbs, Pah, Serpina3c, Dnajc9, Sumo3,
Nptxr, Cd74, Ssna1, Slc25a30, Ppif, Pnp, Spp2, Aldh6a1, Eif2s2, Bckdhb, Crem, Kmo, Papss2, Ddc, Med1, Adh1c, Cxcl12, C2, Pemt, Hmga2, Txndc15, Mtch2, G0s2, Dusp2, Prdx4,
Echs1, Cd14, Atp5mc3, Lhpp, Uba2, Bkgd, Nrep, C1qbp, Ankrd13c, Txnip, Dhtkd1, Cfi, Insig2, Ammecr1l, C3, S100a16, Sult1e1, Fads1, Cops4, Slc34a2, Fabp1, Fads2, SULT1C1, Cdipt, Ubl3,
Pgrmc2, Nt5e, Acadm, Sult2a1, Mrps23, Gbe1, Banf1, Rdh11, Mrpl41, Decr1, Gnmt, Osgin1, Srd5a1, Rarres2, Yipf1, Msrb1, Ctsh, Grhpr, Atp6ap2, Shfl, Clp1, Amacr, Stradb, Bzw1, Sod2,
Serpina3m, Mrps7, Ebp, Timm23, Cdc42, Tent2, Faap24, Smpd1, Aadac, Serpind1, Csrp1, Id2, Stap2, Ca3, Tmed7, Glod5, Acadl, Cpb2, Hadh, Lamp2, Map2k5, Pcbp1, Mrps16, Mmp2, Avpr1a,
Psma1, Fabp7, Tprg1l, Hp, Egfr, Sars1, Acss2, Cdc50a, Slc25a25, Timm10, Ddx6, Dram2, Adora3, Psma5, Ftcd, Clpx, Itih4, Znrf1, Urod, Acsl1, Tacr1, Isca2, Sqor, Dab2ip, Macrod1,
Inmt, Itpa, Acaa2, Echdc2, Akr1c14, Pccb, Rab38, Fbxo7, Stmn1, Ran, Cxxc5, Pon1, Eif5, Hacl1, Capn15, Carhsp1, Pecr, Acsl4, Rab3ip, Ppa1, RGD1565157, Glul, Hacd2, C9, Ibsp,
Apoc1, Gnpnat1, Cyp3a18, Pkig, Cyp2a2, Ssx2ip, Tmpo, Chka, Retsat, Slc19a2, Pitpnb, Eif2s1, Rcbtb2, Tmem176a, Rbis, Selenof, Snw1, Kynu, Sc5d, Tmem14c, Slc16a1, Cavin3, Dapk1

Gene list: 2-Acetylaminofluorene-30 mg/kg in CMC-Rat-Liver-1d
